# AD-72-MJ27_1uM

Organism: Homo sapiens
Source: Harmonizome dataset NIBR DRUG-seq U2OS MoA Box Gene Expression Profiles
Set type: drug perturbation
Association: gene-drug perturbation associations by differential expression of gene following drug perturbation
Measurement: gene expression by RNA-seq

Dose=1uM, Thalidomide, Angiogenesis Inhibitors;TNF-alpha Production Inhibitors;DDB1-CRBN modulator targeting TNF, CRBN (Novartis, 5426)

Increased expression (26):
- MYL2 (myosin light chain 2)
- MT1E (metallothionein 1E)
- SCNN1A (sodium channel epithelial 1 subunit alpha)
- RPS18 (ribosomal protein S18)
- MT2A (metallothionein 2A)
- SERPINE1 (serpin family E member 1)
- SPCS1 (signal peptidase complex subunit 1)
- GMPR (guanosine monophosphate reductase)
- RPS28 (ribosomal protein S28)
- RPS16 (ribosomal protein S16)
- BEX2 (brain expressed X-linked 2)
- CRYAB (crystallin alpha B)
- SAA2 (serum amyloid A2)
- ELOB (elongin B)
- PHACTR3 (phosphatase and actin regulator 3)
- HSPB1 (heat shock protein family B (small) member 1)
- NNMT (nicotinamide N-methyltransferase)
- ZNF90 (zinc finger protein 90)
- KRT6A (keratin 6A)
- RPS27 (ribosomal protein S27)
- FN1 (fibronectin 1)
- VAPA (VAMP associated protein A)
- RPL15 (ribosomal protein L15)
- CCDC80 (coiled-coil domain containing 80)
- C19orf33 (chromosome 19 open reading frame 33)
- TMSB10 (thymosin beta 10)

Decreased expression (20):
KRTAP2-3, MAB21L4, ABCB9, IER3, KRT17, ASB8, FOXD1, PMEPA1, AMIGO2, AP5S1, C15orf61, IGFBP5, SNX3, NUMA1, ISY1-RAB43, HDHD5, DTD2, ELMO2, NSMCE2, LAYN

Link: https://pubchem.ncbi.nlm.nih.gov/compound/5426
